# hepatitis C DOID-1883 human GSE20948 sample 601

Organism: Homo sapiens
Source: Enrichr library Disease Perturbations from GEO
Set type: genes differentially expressed in disease samples or models against controls
Resource: http://www.ncbi.nlm.nih.gov/geo/

Up-regulated or higher (306):
AARS1, ABCB1, ACSL3, ACTG1, ACTR3, ADRM1, AGT, AHR, AIMP2, AJUBA, ALCAM, AMBP, ANP32A, ANP32B, ANXA3, APOE, ARL8B, ARMCX6, ARPC3, ASNS, ATF4, ATIC, ATP5MG, ATP5MK, ATP6AP1,
ATP6V1B2, ATP6V1E1, ATP6V1F, ATP6V1G1, BCAT1, BHLHE40, BMP2, BZW1, C19orf48P, CAP1, CAPN2, CCDC51, CCDC86, CCNH, CCT3, CCT7, CD63, CDK4, CDV3, CEBPB, CERS2, CHCHD2, CHKA, CHMP4A, CLTA,
CLTRN, CNBP, COMMD3, COX6A1, CPSF7, CPVL, CS, CSNK2B, CTH, CXCL8, CYP1A1, DANCR, DAP3, DDX21, DEK, DHX15, DKC1, DNAJC8, DPF2, DSP, DTX3L, DYNC1LI1, EDF1, EEF1A1, EEF1A1P9,
EEF1G, EIF1, EIF1B, EIF2A, EIF2S3, EIF3D, EIF3E, EIF3H, EIF3I, EIF3K, EIF4A2, EIF4EBP1, EIF6, EMG1, EMP3, ENO1, ERH, ERP29, ESD, ESF1, FAM47E, FAM50A, FBL, FGB, FGG,
FGL1, FHL2, FZD5, GABARAP, GADD45A, GARS1, GAS5, GET4, GMFB, GNG5, GPKOW, GPX4, GYG1, H2AZ1, HAX1, HEXB, HIF1A, HIGD1A, HINT2, HNRNPH3, HNRNPK, HSD17B10, IL32, ILK, IMPDH2,
INHBE, IRF9, IRS2, JAG1, KARS1, KLF10, KLF6, KRT18, LAMB1, LAPTM4A, LEPROTL1, LOC654342, LRRC42, LSM4, LTAP1, MAIP1, MAN1A1, MAP1LC3B, MAPK1IP1L, MARS1, MGME1, MIR4435-2HG, MIX23, MMADHC, MOB4,
MORF4L1, MRPL15, MRPL32, MRPL37, MRPS35, MTHFD1, MTHFD2, MYADM, NAGK, NARS1, NDUFV1, NELFE, NEU1, NFKBIZ, NFU1, NME1, NOAZFP, NOL11, NONO, NOP53, NOP58, NPC2, NPM1, NPPB, NSUN5,
NUP35, ODC1, OPTN, PARP2, PCK2, PDLIM1, PFDN2, PFN2, PHGDH, PKDCC, PLIN2, PLPP3, PPA1, PPP1CA, PPP1R15A, PPP1R8, PQBP1, PRDX4, PROS1, PSAT1, PSMA6, PSMB6, PSMD14, PSMD8, PUM1,
QNG1, RAB10, RAB6C, RAB9A, RAC1, RAD23B, RAE1, RAI14, RAP1B, RBM4, RBPJ, RCN1, RND3, RNF114, RPF2, RPL13A, RPL13AP6, RPL17, RPL19, RPL24, RPL26L1, RPL27, RPL3, RPL32, RPL37,
RPL41, RPL5, RPL7A, RPL8, RPL9, RPS12, RPS16, RPS2, RPS3, RPS3A, RPS4X, RPS5, RPS6, RPSA, RRAGC, RRAGD, RSL24D1, RSRC2, S100P, SBDS, SCRN1, SEC31B, SERPING1, SERTAD2, SET,
SF3B6, SHISA5, SINHCAF, SLC20A1, SLC38A1, SLC38A2, SLC3A2, SLC7A1, SNHG1, SNHG15, SNHG32, SNHG8, SNRPB, SNX3, SPCS2P4, SPINK1, STC2, STOM, STX3, TAF9, TAGLN2, TES, TFRC, TIMCC, TIMM10,
TMEM126A, TMEM126B, TMEM69, TOMM20, TRAM1, TRIB3, TRIP6, TSPAN13, TUFT1, TXNDC9, TXNIP, UAP1L1, UBC, UBQLN1, UPP1, UQCRC1, VAT1, VDAC2, VTN, WASHC4, WDR1, WDR72, XBP1, XRCC6, YARS1,
YIF1A, YWHAB, YWHAZ, ZC3HC1, ZFAND2A, ZFAS1

Down-regulated or lower (294):
ACAT2, H2BC6, ID3, NQO1, ACTN4, TMEM97, HSP90AB1, SLBP, TMA7, HNRNPAB, PTDSS1, H3P6, MTTP, H2AC19, RAN, SOD1, SNRNP25, SRXN1, CKB, HSPA1A, AP1M2, HSPE1, RPL23A, NARF, FTH1P5,
UBA52, MT-ATP6, RPS28, ALDOA, ID2, EIF4A1, MSMO1, RPS7, RPS23, ITM2B, BRMS1, FABP5, FEN1, MELK, TMSB10, H2BC12, DBI, MRPL3, GAPDH, RPL10A, TTR, PPP1CC, CYP51A1, HSP90AA1, ATP1B1,
TMEM109, SLC18B1, NDRG1, OAZ1, HSP90B1, FGFR3, PGAM1, FTL, PTTG1IP, HSPD1, UQCRQ, UCHL1, TXN, PEG10, AFP, TUBB3, YBX1, AURKA, JTB, TM2D2, MLLT11, RPS29, PRDX1, CD24, MPC2,
GRHPR, RAB5IF, RPL21, TMEM258, DLGAP5, SEM1, RPL14, GTF2IP1, RRM2, SKP1, SEPHS2, RPS6KA3, ME1, TAX1BP3, APOA1, APOB, PDIA5, S100A10, ID1, VCP, RPL37A, AKR1C1, VIM, CCT2, PHB2,
CPB2, DCAF6, NIPSNAP1, NHP2, SMIM19, PSMA4, MT-CO2, H2BC5, TOMM5, PSMD2, COXFA4, PCYOX1, DHCR24, SUB1, MAPK6, JPT1, NDUFAB1, LDHA, STAU1, TPX2, DYNLL1, HJURP, ABHD17A, OAT, HMGCS1,
NUSAP1, TALDO1, SERPINA1, SEC61A1, PPIB, PSMC1, SNHG6, VDAC3, SLC19A3, H1-2, TUBB4B, MIR1244-3, COL2A1, RPL39, ITGAV, NMB, EBPL, ALB, CCNB1, FTH1, HNRNPA1P10, BSG, CKS2, ANAPC4, NHERF1,
MT-ND2, PSMD1, H4C3, ACLY, ATP5F1C, SNRPA, QARS, RPS27L, SCD, TMEM14A, NCAPG, OST4, TXNRD1, ADI1, LIPC, PABPC3, DNAJB11, PKM, ARPC1A, EPHX1, MRFAP1, MGST3, IDI1, H2BC7, IFT25,
P4HB, SACK1D, SRP14, PSMB4, RPL22, PFKFB3, RPS18, SPAG5, MT-ND3, SHC1, ARPC1B, CEBPA, HDGF, RPS15A, SNRPF, PCNA, BAMBI, TMEM141, LGALS3, H2AC6, GSTM3, CSE1L, LBR, DDX5, PTGR1,
CAPNS1, PTMAP5, EBP, DDB1, TUBB6, SRSF2, PIR, KIAA1191, VAMP3, G6PD, IARS1, TDP2, MT-CO1, PEBP1, HSPA8, TOP2A, GJA1, CFL1, ZWINT, HDAC1, HSPA5, FN1, IDH1, GLA, GPX3,
FDFT1, SSR2, ALDH3A2, SURF4, DHCR7, TNFRSF21, SLC40A1, BZW2, UBE2S, CCT8, TUBA1C, FLRT3, RPL15, NDUFC2, GLUD1, PFN1, PSMB3, KPNA2, ALDH1A1, PSMC6, CCNG1, SKP2, CDKN3, KDELR2, CTSE,
KIF20A, CTPS1, PTTG1, RCC2, NTS, ADD1, CEMIP2, GPX2, B3GNT1, EIF5, FDPS, RPL4, AKR1B10, TF, ARL6IP1, GSTA1, GLUD2, GMNN, POLR2E, TGFBI, SNRPD3, PSMD3, CDC20, PON2, SLC25A5,
SNHG16, DKK1, ANXA4, NFKBIA, BEX3, SPP1, RPL36AL, SAT1, H2BC12L, TUBB, VDAC1, DDX1, KTN1, TMED2, PTMA, PSMA1, EEF2, HMGN1, TACC3

Study: GSE20948
